Set: venetoclax_NCI-H661
Species: Homo sapiens
Database: Harmonizome dataset Tahoe Therapeutics Tahoe 100M Perturbation Atlas
Description: venetoclax perturbation in NCI-H661 cell line (Tahoe Therapeutics)
Set type: drug perturbation
Association: gene-drug perturbation associations by differential expression of gene following drug perturbation
Measurement: gene expression by RNA-seq

Increased expression (100):
HSP90AB1, ERBB4, VIM, HSP90AA1, HSPD1, COL5A2, CADM2, PCDH9, UACA, COL11A1, SEMA3C, BNIP3, PEG10, NAP1L1, PRKDC, TOP2A, RPS8, HNRNPA2B1, RPS6, RPL23, TENM3, PABPC1, ENO1, NPM1, HSP90B1,
METAP2, CDH19, MKI67, RPS12, YWHAE, HNRNPU, RBMS3, ATRX, PCLO, EIF3A, DST, RPL37, KTN1, HNRNPA1, RPL12, NPAS3, RPL11, STAT1, MYO9A, RAD21, PDE4D, EXOC4, KIF5B, PDIA3, CENPF,
ANXA1, RPL37A, NBEAL1, RPL21, TBC1D5, CANX, ATAD2, TMSB4X, YWHAZ, SET, RPLP0, NUCKS1, HNRNPDL, PGK1, COL3A1, MED12L, ALDH1A1, ASPM, ASPH, MATR3, FXR1, SRP14, ADGRV1, ANKRD11, AKAP12,
HMGB2, RPS3, PTGES3, ERC1, KIF4A, ERRFI1, SKIL, PAPOLA, TPX2, CSDE1, PCDH7, WWC2, RPS16, HNRNPH1, TPR, EIF3H, SYNE2, RO60, ARL6IP1, RPL26, CDC42BPA, XPO1, ZBTB20, GPC3, COL1A2

Decreased expression (100):
- BACH2 (BACH transcriptional regulator 2)
- SAMD4A (sterile alpha motif domain containing 4A)
- TSC22D2 (TSC22 domain family member 2)
- GAPDH (glyceraldehyde-3-phosphate dehydrogenase)
- PHIP (PHIP subunit of CUL4-Ring ligase complex)
- PRKD1 (protein kinase D1)
- NTM (neurotrimin)
- RERE (arginine-glutamic acid dipeptide repeats)
- CITED2 (Cbp/p300 interacting transactivator with ED-rich tail 2)
- ZNF217 (zinc finger protein 217)
- CDH4 (cadherin 4)
- LPIN2 (lipin 2)
- MRPS6 (mitochondrial ribosomal protein S6)
- CCN2 (cellular communication network factor 2)
- GSE1 (Gse1 coiled-coil protein)
- TMSB10 (thymosin beta 10)
- SLC5A3 (solute carrier family 5 member 3)
- CAMTA1 (calmodulin binding transcription activator 1)
- BMPR2 (bone morphogenetic protein receptor type 2)
- NCOA2 (nuclear receptor coactivator 2)
- NCOR2 (nuclear receptor corepressor 2)
- WSB1 (WD repeat and SOCS box containing 1)
- SEMA3D (semaphorin 3D)
- SREBF2 (sterol regulatory element binding transcription factor 2)
- ZFAND3 (zinc finger AN1-type containing 3)
- ACTN4 (actinin alpha 4)
- SIPA1L3 (signal induced proliferation associated 1 like 3)
- MDK (midkine)
- TRPS1 (transcriptional repressor GATA binding 1)
- NEBL (nebulette)
- TBL1X (transducin beta like 1 X-linked)
- CTNNA3 (catenin alpha 3)
- NHSL1 (NHS like 1)
- SRPK2 (SRSF protein kinase 2)
- PUM2 (pumilio RNA binding family member 2)
- SMG1 (SMG1 nonsense mediated mRNA decay associated PI3K related kinase)
- BMPR1A (bone morphogenetic protein receptor type 1A)
- CTNNA2 (catenin alpha 2)
- PARD3B (par-3 family cell polarity regulator beta)
- ASXL1 (ASXL transcriptional regulator 1)
- USP25 (ubiquitin specific peptidase 25)
- BRWD1 (bromodomain and WD repeat domain containing 1)
- ATXN2 (ataxin 2)
- LOC112694756 (uncharaterized LOC112694756)
- HS6ST2 (heparan sulfate 6-O-sulfotransferase 2)
- ANKRD33B (ankyrin repeat domain 33B)
- ZFP64 (ZFP64 zinc finger protein)
- CECR2 (CECR2 histone acetyl-lysine reader)
- CHD1 (chromodomain helicase DNA binding protein 1)
- NXN (nucleoredoxin)
- UBR5 (ubiquitin protein ligase E3 component n-recognin 5)
- RCOR1 (REST corepressor 1)
- MYO10 (myosin X)
- KMT2C (lysine methyltransferase 2C)
- SLC44A5 (solute carrier family 44 member 5)
- TAPBP (TAP binding protein)
- DLG1 (discs large MAGUK scaffold protein 1)
- MTCL1 (microtubule crosslinking factor 1)
- P4HB (prolyl 4-hydroxylase subunit beta)
- SETD5 (SET domain containing 5)
- CERT1 (ceramide transporter 1)
- HDAC9 (histone deacetylase 9)
- PHLPP1 (PH domain and leucine rich repeat protein phosphatase 1)
- PRKAG2 (protein kinase AMP-activated non-catalytic subunit gamma 2)
- GARRE1 (granule associated Rac and RHOG effector 1)
- ARHGEF4 (Rho guanine nucleotide exchange factor 4)
- MIDEAS (mitotic deacetylase associated SANT domain protein)
- REV3L (REV3 like, DNA directed polymerase zeta catalytic subunit)
- EGLN3 (egl-9 family hypoxia inducible factor 3)
- PRRC2B (proline rich coiled-coil 2B)
- DYRK1A (dual specificity tyrosine phosphorylation regulated kinase 1A)
- NRG1 (neuregulin 1)
- KCTD16 (potassium channel tetramerization domain containing 16)
- GALNTL6 (polypeptide N-acetylgalactosaminyltransferase like 6)
- TNRC18 (trinucleotide repeat containing 18)
- STRN3 (striatin 3)
- SLC2A3 (solute carrier family 2 member 3)
- ADGRL1 (adhesion G protein-coupled receptor L1)
- RAB7A (RAB7A, member RAS oncogene family)
- HMGA1 (high mobility group AT-hook 1)
- SRP54 (signal recognition particle 54)
- TRIO (trio Rho guanine nucleotide exchange factor)
- ROBO2 (roundabout guidance receptor 2)
- TTC28 (tetratricopeptide repeat domain 28)
- GARS1 (glycyl-tRNA synthetase 1)
- ATXN1 (ataxin 1)
- CMSS1 (cms1 ribosomal small subunit homolog)
- PPFIA1 (PPFI scaffold protein A1)
- ZNF292 (zinc finger protein 292)
- GOLPH3 (golgi phosphoprotein 3)
- SPRED2 (sprouty related EVH1 domain containing 2)
- GNAS (GNAS complex locus)
- ARID1B (AT-rich interaction domain 1B)
- PARD3 (par-3 family cell polarity regulator)
- MRPS30 (mitochondrial ribosomal protein S30)
- HNRNPL (heterogeneous nuclear ribonucleoprotein L)
- ITGAV (integrin subunit alpha V)
- GPC4 (glypican 4)
- ACAP2 (ArfGAP with coiled-coil, ankyrin repeat and PH domains 2)
- SERTAD2 (SERTA domain containing 2)
